# RPL37

Organism: Homo sapiens
Source: Harmonizome dataset CM4AI KOLF21J CRISPRi Gene Perturbation Atlas
Set type: gene perturbation
Association: gene-gene perturbation associations by differential expression of gene A following perturbation of gene B
Measurement: gene expression by RNA-seq

ribosomal protein L37. Ribosomes, the organelles that catalyze protein synthesis, consist of a small 40S subunit and a large 60S subunit. Together these subunits are composed of 4 RNA species and approximately 80 structurally distinct proteins. This gene encodes a ribosomal protein that is a component of the 60S subunit. The protein belongs to the L37E family of ribosomal proteins. It is located in the cytoplasm. The protein contains a C2C2-type zinc finger-like motif. As is typical for genes encoding ribosomal proteins, there are multiple processed pseudogenes of this gene dispersed through the genome. [provided by RefSeq, Jul 2008] (NCBI Entrez Gene Database, 6167)

Increased expression (170):
BRMS1L, ASB1, LARP6, TRAM2, LRSAM1, OTUD7B, MPC2, RTF2, KDM5C, ZNF830, PPP1R1B, FAAP20, IFRD2, TMX2, MAP7D3, RAB18, RWDD4, ATXN1, HOMER3, AKT1S1, TRIAP1, USP21, NAB1, CEP63, ZNF205,
PNPT1, KALRN, EGFL7, PPIP5K2, ARHGEF19, JKAMP, GTPBP1, WSB2, PDZD4, CA11, PNKP, ZSCAN29, HERPUD2, YPEL3, IRS2, MTHFD1L, RITA1, ZNF48, SH3BP5L, PKMYT1, DNLZ, P3H3, BAK1, ST3GAL5, RBM43,
BRMS1, VPS33A, INSIG2, RPS4X, SF3B4, ARHGEF35, MGAT4B, FAXDC2, RACK1, WDCP, BLTP2, GVQW3, RMP24, TATDN2, HACD1, DRAXIN, SIX4, SWT1, DNAJC9, ZCWPW1, FRMD6, IZUMO2, COX6B1, LRP10, PRRG4,
MAF, NPHP4, C11orf24, CATSPERG, CXCL12, ING4, MTMR2, SLC38A12, NAPB, EPB41L3, CDH13, TMED5, TROAP, ZNF629, MKRN1, EME2, METRN, MTFR1, SPIRE1, CMC4, EPB41L4B, ZFAND2B, PLAA, PHLDA1, PHLDA3,
LRRC49, ZNF83, PDHX, SAMSN1, C2orf81, MCCC1, TMEM254, ALG5, CAPS2, MARK3, FAM204A, PPA1, NUP62, RGS9, COL27A1, NSUN5, PRH1, HS6ST2, RBM22, ICMT, MRPL39, ZNF561, PPP1R12C, IFT52, CACNG6,
FXYD1, BRPF3, TCEAL2, RHOD, DCTPP1, SHKBP1, SURF2, INTS1, MAP3K8, SETD9, ATAD3A, PMS2, GEMIN5, NDUFAF3, BAG4, MBOAT1, SEC11C, CMPK1, ARMCX4, MED31, CNOT6L, TRPC5OS, EDNRA, RBP1, NPC2,
DYNC1LI2, PSMA3, APRT, SPG21, PRELID2, GIPC1, ETNK1, TALDO1, S100A10, NOL7, S100A11, FAU, CRABP1, HSPE1, SLC25A5, CCND1, FAM184A, TRIOBP, CNOT10, UBE2D2

Decreased expression (172):
PARPBP, PRKCQ, MKNK2, CALN1, L2HGDH, P3H2, PSMD9, KLF13, HNRNPUL2, ERVMER34-1, MMP17, HSF1, SH3PXD2B, RUFY1, SLC5A3, XRN1, SOBP, ARHGAP5, CYP20A1, UNK, PIK3R4, MSL1, MANBA, DCUN1D4, RPS6KA3,
ZNF710, ZNF618, FCGRT, SNX8, PGAP1, HDIP1, RNF169, CAP2, MRPL55, SAC3D1, ACAD8, PMPCB, ZNF587, REL, RNASEK, EMC1, TRIM16, TRAM1, AASDHPPT, RUBCN, IP6K1, SH3BP4, EWSR1, SC5D, NEGR1,
FBXO25, RHNO1, HERC4, PINX1, ZMYM5, SYNPR, PCLAF, METTL5, NEK6, LMTK3, ABRAXAS1, MRPL43, MMAB, TRAPPC9, RO60, CERS5, SAP30BP, PELI2, SORBS2, ASIC2, PSAP, UTP11, PIAS1, SUDS3, SEPTIN2,
SHROOM4, RPP38, PHLDB3, COG2, PRR16, RB1CC1, BCL10, YJU2B, ARHGAP11A, SNCA, CCDC12, AIF1L, CABLES1, GNB1L, YIPF2, CCDC117, CAPN2, PANK3, GOLGA2, PARP6, WDR83, ZDHHC13, MBD3, BOP1, CYP2R1,
TK2, FOXO3, MYADM, UCHL3, DENND1B, TTC21B, GALT, CTTN, SYTL1, WDR7, TFAM, SRGAP2C, ZHX2, PLBD1, SUN1, R3HCC1L, BLVRA, SERINC1, CASP8AP2, DHRS7, PFKFB4, XPNPEP3, RGS5, TRIM2, ATMIN,
RAB23, POMT2, TSC22D2, OBSCN, HAUS1, PTCD2, TCAIM, NFU1, SLC4A8, CCDC136, AMT, GPR63, CDIP1, FBXL15, SLC39A7, OSBP2, DHFR, PHF10, SWAP70, CRKL, APTX, SPINT1, NPAS3, SLC35D4, SCAP,
ATXN7, RPRD1A, NOL10, TRAPPC5, TYW1B, XPC, C18orf32, SPRY1, CHST9, HCN1, ZMYM1, ZFR, TMEM267, ROBO2, MTM1, SNX10, EHD4, CCNYL1, MCMBP, CETN3, WDR3, NDUFS1
